# chloropyrazine-5750

Organism: Homo sapiens
Source: Enrichr library Old CMAP
Set type: genes differentially expressed after treatment with a drug or compound
Resource: http://www.broadinstitute.org/cmap/

Up-regulated or higher (100):
- A2M (alpha-2-macroglobulin)
- ABCG4 (ATP binding cassette subfamily G member 4)
- ACKR5 (atypical chemokine receptor 5)
- ACO2 (aconitase 2)
- ACTA2 (actin alpha 2, smooth muscle)
- ALOX5 (arachidonate 5-lipoxygenase)
- BMP8B (bone morphogenetic protein 8b)
- CALHM2 (calcium homeostasis modulator family member 2)
- CALML3 (calmodulin like 3)
- CAMK2B (calcium/calmodulin dependent protein kinase II beta)
- CD300C (CD300c molecule)
- CDKN1C (cyclin dependent kinase inhibitor 1C)
- CEACAM3 (CEA cell adhesion molecule 3)
- CHI3L2 (chitinase 3 like 2)
- CHRNA6 (cholinergic receptor nicotinic alpha 6 subunit)
- CHRNE (cholinergic receptor nicotinic epsilon subunit)
- CNTNAP3B (contactin associated protein family member 3B)
- COL7A1 (collagen type VII alpha 1 chain)
- COL8A2 (collagen type VIII alpha 2 chain)
- COPS8 (COP9 signalosome subunit 8)
- CORO1A (coronin 1A)
- CSE1L (chromosome segregation 1 like)
- DENND2A (DENN domain containing 2A)
- ECPAS (Ecm29 proteasome adaptor and scaffold)
- EDIL3 (EGF like and discoidin domains 3)
- ELAVL3 (ELAV like RNA binding protein 3)
- ELK3 (ETS transcription factor ELK3)
- ELL (elongation factor for RNA polymerase II)
- EPM2A (EPM2A glucan phosphatase, laforin)
- FEZ2 (fasciculation and elongation protein zeta 2)
- GK (glycerol kinase)
- GNA15 (G protein subunit alpha 15)
- GRIN2B (glutamate ionotropic receptor NMDA type subunit 2B)
- HIGD2A (HIG1 hypoxia inducible domain family member 2A)
- HIVEP3 (HIVEP zinc finger 3)
- HNF1B (HNF1 homeobox B)
- HNRNPA3P1 (heterogeneous nuclear ribonucleoprotein A3 pseudogene 1)
- HSD3B1 (hydroxy-delta-5-steroid dehydrogenase, 3 beta- and steroid delta-isomerase 1)
- IFNW1 (interferon omega 1)
- ING1 (inhibitor of growth family member 1)
- INPP4A (inositol polyphosphate-4-phosphatase type I A)
- ITIH2 (inter-alpha-trypsin inhibitor heavy chain 2)
- KLHL22 (kelch like family member 22)
- MAGEA12 (MAGE family member A12)
- MAPRE3 (microtubule associated protein RP/EB family member 3)
- MFAP3L (microfibril associated protein 3 like)
- MOCS1 (molybdenum cofactor synthesis 1)
- MYOZ1 (myozenin 1)
- NAA80 (N-alpha-acetyltransferase 80, NatH catalytic subunit)
- NCR2 (natural cytotoxicity triggering receptor 2)
- NEK11 (NIMA related kinase 11)
- NFKBIB (NFKB inhibitor beta)
- NPTX2 (neuronal pentraxin 2)
- NR2C1 (nuclear receptor subfamily 2 group C member 1)
- OR2W1 (olfactory receptor family 2 subfamily W member 1)
- PCDH12 (protocadherin 12)
- PCDHB13 (protocadherin beta 13)
- PDE10A (phosphodiesterase 10A)
- PDE4D (phosphodiesterase 4D)
- PICALM (phosphatidylinositol binding clathrin assembly protein)
- PIK3R1 (phosphoinositide-3-kinase regulatory subunit 1)
- PIK3R5 (phosphoinositide-3-kinase regulatory subunit 5)
- PLD1 (phospholipase D1)
- PLEKHG3 (pleckstrin homology and RhoGEF domain containing G3)
- PLIN2 (perilipin 2)
- PLPPR4 (phospholipid phosphatase related 4)
- PLXNB3 (plexin B3)
- PMCHL1 (pro-melanin concentrating hormone like 1 (pseudogene))
- PRIM2 (DNA primase subunit 2)
- PRKACA (protein kinase cAMP-activated catalytic subunit alpha)
- PTCRA (pre T cell antigen receptor alpha)
- PTGDS (prostaglandin D2 synthase)
- PTN (pleiotrophin)
- RAD51B (RAD51 paralog B)
- RAPGEF2 (Rap guanine nucleotide exchange factor 2)
- RASA3 (RAS p21 protein activator 3)
- RASAL2 (RAS protein activator like 2)
- RPS6KA6 (ribosomal protein S6 kinase A6)
- RUNDC3A (RUN domain containing 3A)
- SH3PXD2A (SH3 and PX domains 2A)
- SIRT5 (sirtuin 5)
- SLC48A1 (solute carrier family 48 member 1)
- SLCO5A1 (solute carrier organic anion transporter family member 5A1)
- SMAD7 (SMAD family member 7)
- SNCAIP (synuclein alpha interacting protein)
- SPN (sialophorin)
- SRSF7 (serine and arginine rich splicing factor 7)
- SSTR4 (somatostatin receptor 4)
- SUSD5 (sushi domain containing 5)
- TFEB (transcription factor EB)
- TGM2 (transglutaminase 2)
- TP53I11 (tumor protein p53 inducible protein 11)
- TRIM29 (tripartite motif containing 29)
- TRIM3 (tripartite motif containing 3)
- TRIM46 (tripartite motif containing 46)
- TTC38 (tetratricopeptide repeat domain 38)
- TTYH1 (tweety family member 1)
- ZC2HC1C (zinc finger C2HC-type containing 1C)
- ZNF155 (zinc finger protein 155)
- ZSCAN18 (zinc finger and SCAN domain containing 18)

Down-regulated or lower (100):
- ALDH2 (aldehyde dehydrogenase 2 family member)
- ANKRD36 (ankyrin repeat domain 36)
- APOLD1 (apolipoprotein L domain containing 1)
- ARHGEF28 (Rho guanine nucleotide exchange factor 28)
- ASB13 (ankyrin repeat and SOCS box containing 13)
- ATF3 (activating transcription factor 3)
- BDH1 (3-hydroxybutyrate dehydrogenase 1)
- C1orf105 (chromosome 1 open reading frame 105)
- C1QTNF1 (C1q and TNF related 1)
- C1QTNF3 (C1q and TNF related 3)
- C1R (complement C1r)
- CA11 (carbonic anhydrase 11 (inactive))
- CCNJL (cyclin J like)
- CENPT (centromere protein T)
- CES3 (carboxylesterase 3)
- CHRNA10 (cholinergic receptor nicotinic alpha 10 subunit)
- CLCN2 (chloride voltage-gated channel 2)
- COBL (cordon-bleu WH2 repeat protein)
- CPAP (centrosome assembly and centriole elongation protein)
- CPEB1 (cytoplasmic polyadenylation element binding protein 1)
- CPED1 (cadherin like and PC-esterase domain containing 1)
- CUZD1 (CUB and zona pellucida like domains 1)
- CYP27B1 (cytochrome P450 family 27 subfamily B member 1)
- CYP2B7P (cytochrome P450 family 2 subfamily B member 7, pseudogene)
- CYP7B1 (cytochrome P450 family 7 subfamily B member 1)
- DBNDD1 (dysbindin domain containing 1)
- DEF6 (DEF6 guanine nucleotide exchange factor)
- DEPTOR (DEP domain containing MTOR interacting protein)
- DNAH7 (dynein axonemal heavy chain 7)
- DNAI4 (dynein axonemal intermediate chain 4)
- DOK5 (docking protein 5)
- EFNB1 (ephrin B1)
- EGFL7 (EGF like domain multiple 7)
- ELP6 (elongator acetyltransferase complex subunit 6)
- EN1 (engrailed homeobox 1)
- EPHA4 (EPH receptor A4)
- FAAP100 (FA core complex associated protein 100)
- FRS3 (fibroblast growth factor receptor substrate 3)
- GNAZ (G protein subunit alpha z)
- GNG3 (G protein subunit gamma 3)
- GUSBP3 (GUSB pseudogene 3)
- HIRA (histone cell cycle regulator)
- HOXC10 (homeobox C10)
- IFNA14 (interferon alpha 14)
- IKZF5 (IKAROS family zinc finger 5)
- IL12A (interleukin 12A)
- IL17RB (interleukin 17 receptor B)
- KBTBD4 (kelch repeat and BTB domain containing 4)
- KCTD17 (potassium channel tetramerization domain containing 17)
- KIAA0232 (KIAA0232)
- KRT31 (keratin 31)
- LIMS2 (LIM zinc finger domain containing 2)
- LOC100288941
- LRP2 (LDL receptor related protein 2)
- LRRC37A3 (leucine rich repeat containing 37 member A3)
- LSM14B (LSM family member 14B)
- MAGEB2 (MAGE family member B2)
- MGC12488
- MICOS10P1 (MICOS10 pseudogene 1)
- MNX1 (motor neuron and pancreas homeobox 1)
- MX1 (MX dynamin like GTPase 1)
- MYLK (myosin light chain kinase)
- NDRG4 (NDRG family member 4)
- NEAT1 (nuclear paraspeckle assembly transcript 1)
- NID2 (nidogen 2)
- NLK (nemo like kinase)
- NOD1 (nucleotide binding oligomerization domain containing 1)
- NPHS2 (NPHS2 stomatin family member, podocin)
- ODF2 (outer dense fiber of sperm tails 2)
- ORAI3 (ORAI calcium release-activated calcium modulator 3)
- PER3 (period circadian regulator 3)
- PIM1 (Pim-1 proto-oncogene, serine/threonine kinase)
- PLD3 (phospholipase D family member 3)
- PLEKHO1 (pleckstrin homology domain containing O1)
- RAC3 (Rac family small GTPase 3)
- RNF122 (ring finger protein 122)
- RNF126P1 (ring finger protein 126 pseudogene 1)
- RPAP2 (RNA polymerase II associated protein 2)
- RUNX1-IT1 (RUNX1 intronic transcript 1)
- SCGB2A2 (secretoglobin family 2A member 2)
- SCN10A (sodium voltage-gated channel alpha subunit 10)
- SCN9A (sodium voltage-gated channel alpha subunit 9)
- SIRT6 (sirtuin 6)
- SLC12A8 (solute carrier family 12 member 8)
- SLC5A2 (solute carrier family 5 member 2)
- STX1A (syntaxin 1A)
- TAF15 (TATA-box binding protein associated factor 15)
- TAOK1 (TAO kinase 1)
- TCEAL2 (transcription elongation factor A like 2)
- TOR4A (torsin family 4 member A)
- TRPM4 (transient receptor potential cation channel subfamily M member 4)
- VGF (VGF nerve growth factor inducible)
- XYLT2 (xylosyltransferase 2)
- YPEL1 (yippee like 1)
- YY2 (YY2 transcription factor)
- ZNF137P (zinc finger protein 137, pseudogene)
- ZNF415 (zinc finger protein 415)
- ZNF74 (zinc finger protein 74)
- ZNF768 (zinc finger protein 768)
- ZNF862 (zinc finger protein 862)
